Organism: Mus musculus
Source: Enrichr library RNAseq Automatic GEO Signatures Mouse
Set type: genes differentially expressed between conditions of a GEO RNA-seq study

Up-regulated or higher (250):
Brf1, Gm20683, Ass1, Dcxr, Anxa6, Ldaf1, Hs3st6, Mpst, Il15, Sod1, Tcf4, Mfsd12, Rpl26, Ephx2, Tgfb3, Trpt1, Mapkbp1, Stat5a, Pgr, Tcaf2, Chd6, Tex14, Dgcr6, Enpp5, Selenop,
Obox8, Ptpn18, Naxd, Srsf3-ps, Mid1, Lifr, Zfr2, Drc1, Rtn4rl1, Plekha5, Dcaf6, Pik3c2g, Gas6, Zdhhc1, Kcnq1, Rccd1, Rapgefl1, Hoxd4, Tef, Kctd15, Acsl4, Adh1, Gm2539, Auh, Rps19,
Per1, Mycl, Gng7, Cyp2f2, Dcaf8, Pdlim4, Alcam, Numbl, Cwc22rt1, Haghl, Pik3r1, Mfap2, Cygb, Psmb9, Ttc28, Gigyf1, Cttnbp2, Rnf167, Cdkn1c, Tgfbr3l, Hs6st1, Zbtb16, Il17rd, Zdhhc2, Tspear,
Gdpd2, Lrp4, Fras1, Eif4ebp3, Best2, Fosb, Slc4a9, Gm38393, Arhgap42, Dipk1a, Hs2st1, Cyp2w1, Tspan9, Ccr10, Cd109, Peg3, Map4k2, Man2b2, Phf21a, Tmem191, Psap, Tnni2, Arrdc2, Inha, Pcdh20,
Tcn2, Cwc22rt5, Trp53inp1, Pisd-ps1, Birc2, Tbc1d16, Tshz1, Itm2b, Pacs2, AC149090.1, Hint2, Copz2, Fos, Dck, Fam234b, Dact3, Togaram2, Paox, Tapbp, Nacc2, Hif3a, Tcirg1, Farp1, Nrn1, Tmem132a,
Tbc1d8, Nemp2, Cox7a2l, Mr1, Slc22a4, Ints6l, Fmo5, Tap1, Clstn1, Mcu, Pygl, Nrep, Gamt, Gnmt, Sfxn3, Sox6, Ogfrl1, Man2a1, Trappc6a, Tmem131l, Cwc22rt2, Adh6b, Zfp799, Macrod1, Habp4,
B3gnt8, Krt32, Kcnq4, Dnajb1, Reep1, Sgsm2, Prex1, Wnk4, Ankrd24, Igf2, Ell3, Kremen2, Trim7, Creg2, Oplah, Camk2g, Ano7, Aldh1a7, Gas1, Mef2a, Xpr1, Zfp608, Zfp268, Aldh6a1, Adamts14,
Slc49a3, Gpt, Slc27a1, Igfbp3, Rnf149, Ago4, Cwc22rt4, Tjp3, Ndufv3, Sema3a, Reep5, Bche, Samd5, Cbs, Nin, Ephb4, Klc4, Pltp, Rab4a, Selenbp1, Spo11, Zfp692, Clca3a2, Gli1, Pdcd4,
Sec14l4, Slc7a2, Htra1, Echs1, Col12a1, Kat6b, Pskh1, Eid1, Ppox, Cirbp, Cwc22rt6, Ugt1a6a, Hoxd8, Cwc22rt7, Penk, Lrrc8b, Alad, Vamp1, Dbp, Zfp707, Rorc, Npc1l1, Ddb2, Pald1, Chn1,
Psen2, Eif4a2, Nrbp2, Atp6v1b1, Abcc3, Rgmb, Lmx1b, Tppp, Amigo3, Gm28308, Fahd2a, Bckdha, Gpc3, Pxmp4, Kifc2, Rhbdl1, Aldh1a1, Rsrp1, Tmem8b, Mgst2, Arrdc1, Pfkm, Svip, Fbxl20, Cstpp1

Down-regulated or lower (250):
Hsp90aa1, Klk6, Cdc73, Ccdc88b, Tnpo1, Ctsd, Nlrp10, Mboat1, Cpa4, Nars1, Lrp8, Rap1gap, Lrrfip1, Dohh, Dusp3, Ak4, Gm13394, Ppp2r5b, Sin3b, Rerg, Tuba1a, Slfn2, Rcc1, Gk, Edem3,
Fmnl2, Ctsl, Tuba8, Ehf, Gas7, Chi3l1, Etv4, Elovl6, Tgm1, Mfhas1, Alkbh5, Tpm2, Slco1a5, Scd1, Hspd1, Tsc22d2, Cemip2, Tnfrsf21, Ckap4, Asah2, Minpp1, Uqcrq, Rps19-ps6, Gsdmc, Cacybp,
Rbbp6, Arhgap29, Tmprss11e, Scarb1, Lrrc59, Hspb8, Uchl5, Klk9, Gramd2b, Cox5a, Krt6a, Bace2, Pck2, Adgrg1, Lce3c, Rasal1, Nup50, Acat2, Ebp, Plekha6, Msmo1, Gfm1, H13, Lss, Macc1,
Slc52a3, Csnk1e, GM20390, Niban1, Spast, Sprr2a3, Fdft1, Fbxw8, Plaa, Sprr1b, Ddx39a, Abat, Scnn1b, Sprr2k, Igsf9b, Paqr8, AI661453, Spred1, Asprv1, Ptk2b, Dhcr24, Siah2, Mybph, Nme1, Niban2,
Nudt4, Capg, Robo2, Arpc5, Arhgdib, Rdh11, Mpi, Idi1, Mthfd2, Nploc4, Plekhb2, Epb41l2, Sprr5, Osbpl3, Myzap, Efemp2, Cryaa, Flg, Nsdhl, Creld2, Smg7, Klk8, Gad1-ps, Tagln2, Slc38a1,
Fer1l4, Ahsa2, Carhsp1, Sprr4, Lce3d, Epop, Dpp4, Prss22, Gspt1, S100a8, Tpd52l1, Gm20458, Marcks, Cdv3, Trip6, Capn2, Phlda2, Hmgcs1, Ran, Bag3, Smpdl3b, Proser2, Slc25a24, Rhox10, Gm10053, Cycs,
Epn3, Klk7, Tmcc3, Hsp25-ps1, Chmp4c, Gars1, Arpc1b, Pfkfb4, Arhgap40, Srrm4, Krt75, Ptpn1, Nqo1, Itga11, Aacs, Nccrp1, Tead4, Cdc42ep1, Capns1, Ctbp2, Slc66a2, Slc22a23, Hr, Myd88, Cpe,
Acot7, Adrm1, Map3k6, Pparg, Srxn1, Pak4, Ptges3, Apobec3, Ptges, Irx3, Asns, Hsp90b1, Pnpla1, Mid1ip1, Cct7, Hspe1, Fxyd4, Hspa4l, Myadm, Gpd2, Nudc, Defb14, Ywhag, Teddm3, Tnfaip1,
Cyp51, Hsp90ab1, Fasn, Cpox, Lyar, Btbd19, Aqp9, Ube2h, Sqle, Sprr2i, Myh14, Lipn, Hsph1, Rps6ka4, Ddx21, Mvd, Tgfbr2, Stard4, Klk12, Letm1, Gna15, Adgrg6, Pstpip2, Stip1, Rptn,
Krt80, Sgpp2, Pik3cb, Tubb6, Prkch, Rin3, Coxfa4, Sulf2, Fetub, Fdps, Krt17, Tapbpl, St3gal2, Arrdc4, Nrf1, Ltbr, Krt90, Serpina9, Bcl2l15, Krt6b, Sult4a1, Slc25a13, Serpinb3a, Scd2

Gene list: Mechanical Decisions Differentiated Daughters GSE158785 1
Study: GSE158785
